# letrozole-2916

Organism: Homo sapiens
Source: Harmonizome dataset CMAP Signatures of Differentially Expressed Genes for Small Molecules
Set type: small molecule perturbation
Association: gene-small molecule associations by differential expression of gene following small molecule perturbation
Measurement: gene expression by microarray

Increased expression (98):
NLRP1, ZNF76, TMEM51, RGS12, HOXA11, KCNQ1, ADAM22, INHBC, ZHX3, CCL8, RHOH, PGAP3, FASLG, GAS2, GNA11, TSC22D3, GSN, DPYSL3, CXCR4, AEN, PAPSS2, PAIP2B, ADORA3, ACSL1, AMPD3,
BIN1, NR1H4, MTMR8, ZBTB16, ISG20L2, GAD2, PAX5, RIMS3, SIPA1L1, FGR, CDH6, C11orf16, AFDN, CD84, ELN, SLAMF1, PER1, ANG, P2RY1, ITIH4, CC2D1A, EMP2, AREG, SEC14L1, FLT3,
PTGIS, CD59, FBXO31, PVR, MYL4, TMCC2, OAS2, IKZF4, SLC44A1, IL1R2, CRISPLD2, DDX3Y, SERPINE1, TPST1, FAM76A, SPTBN1, PPIL2, TMOD1, IGL, FKBP5, SMAD3, DNAJA4, IL1RN, ZKSCAN8, LATS1,
AQP9, RAB26, SLC6A13, KRT86, TGFB1, SDC2, BMP7, FPR1, SULT4A1, THAP3, CELSR3, GPR107, RMND5B, TNFSF4, THBS1, PIK3IP1, PTTG2, PHC2, PKIG, HACD1, TCAF1, SLC67A1-AS, EML2

Decreased expression (99):
- METTL8 (methyltransferase 8, tRNA N3-cytidine)
- GUSBP3 (GUSB pseudogene 3)
- MAP3K11 (mitogen-activated protein kinase kinase kinase 11)
- GNG11 (G protein subunit gamma 11)
- GMEB1 (glucocorticoid modulatory element binding protein 1)
- BBS1 (Bardet-Biedl syndrome 1)
- CLCN6 (Cl-/H+ antiporter 6)
- ZC3H3 (zinc finger CCCH-type containing 3)
- PPM1H (protein phosphatase, Mg2+/Mn2+ dependent 1H)
- TMEM158 (transmembrane protein 158)
- THBS3 (thrombospondin 3)
- RFPL1S (RFPL1 antisense RNA 1)
- VCPKMT (valosin containing protein lysine methyltransferase)
- RPL23AP7 (ribosomal protein L23a pseudogene 7)
- FANCF (FA complementation group F)
- SLC38A12 (solute carrier family 38 member 12)
- KBTBD4 (kelch repeat and BTB domain containing 4)
- ZNF408 (zinc finger protein 408)
- PSKH1 (protein serine kinase H1)
- TLN1 (talin 1)
- ENPP2 (ectonucleotide pyrophosphatase/phosphodiesterase 2)
- MAPK12 (mitogen-activated protein kinase 12)
- N4BP2L2-IT2 (N4BPL2 intronic transcript 2)
- DEPTOR (DEP domain containing MTOR interacting protein)
- DGCR11 (DiGeorge syndrome critical region gene 11)
- HYAL3 (hyaluronidase 3)
- KPTN (kaptin, actin binding protein)
- THOP1 (thimet oligopeptidase 1)
- BAHCC1 (BAH domain and coiled-coil containing 1)
- GEMIN8 (gem nuclear organelle associated protein 8)
- APOBEC3B (apolipoprotein B mRNA editing enzyme catalytic subunit 3B)
- IL1B (interleukin 1 beta)
- NLK (nemo like kinase)
- KIF21B (kinesin family member 21B)
- GEM (GTP binding protein overexpressed in skeletal muscle)
- CCL2 (C-C motif chemokine ligand 2)
- ZNHIT2 (zinc finger HIT-type containing 2)
- APOBEC3C (apolipoprotein B mRNA editing enzyme catalytic subunit 3C)
- ITPKC (inositol-trisphosphate 3-kinase C)
- MX1 (MX dynamin like GTPase 1)
- ZNF767P (zinc finger family member 767, pseudogene)
- RIN1 (Ras and Rab interactor 1)
- MAP1S (microtubule associated protein 1S)
- CHMP6 (charged multivesicular body protein 6)
- ZBTB10 (zinc finger and BTB domain containing 10)
- LNPEP (leucyl and cystinyl aminopeptidase)
- JUNB (JunB proto-oncogene, AP-1 transcription factor subunit)
- DEFB1 (defensin beta 1)
- MLC1 (modulator of VRAC current 1)
- CCDC69 (coiled-coil domain containing 69)
- PPM1E (protein phosphatase, Mg2+/Mn2+ dependent 1E)
- CXCR2 (C-X-C motif chemokine receptor 2)
- MXD3 (MAX dimerization protein 3)
- ERN2 (endoplasmic reticulum to nucleus signaling 2)
- NT5M (5',3'-nucleotidase, mitochondrial)
- GID4 (GID complex subunit 4 homolog)
- CD37 (CD37 molecule)
- BAG3 (BAG cochaperone 3)
- AOAH (acyloxyacyl hydrolase)
- FPGS (folylpolyglutamate synthase)
- UTP20 (UTP20 small subunit processome component)
- CX3CR1 (C-X3-C motif chemokine receptor 1)
- CHAC1 (ChaC glutathione specific gamma-glutamylcyclotransferase 1)
- GPR85 (G protein-coupled receptor 85)
- TMEM115 (transmembrane protein 115)
- VPS54 (VPS54 subunit of GARP complex)
- TESK1 (testis associated actin remodelling kinase 1)
- ZSCAN5A (zinc finger and SCAN domain containing 5A)
- MED22 (mediator complex subunit 22)
- SYCP2 (synaptonemal complex protein 2)
- ZNF623 (zinc finger protein 623)
- OLR1 (oxidized low density lipoprotein receptor 1)
- GCNT1 (glucosaminyl (N-acetyl) transferase 1)
- B3GNT1
- PARP12 (poly(ADP-ribose) polymerase family member 12)
- MIR22HG (MIR22 host gene)
- MAP4K2 (mitogen-activated protein kinase kinase kinase kinase 2)
- PWAR5 (Prader Willi/Angelman region RNA 5)
- CSAD (cysteine sulfinic acid decarboxylase)
- ENTPD6 (ectonucleoside triphosphate diphosphohydrolase 6)
- PRR4 (proline rich 4)
- SNHG20 (small nucleolar RNA host gene 20)
- EEF2KMT (eukaryotic elongation factor 2 lysine methyltransferase)
- ARID5A (AT-rich interaction domain 5A)
- TFAP4 (transcription factor AP-4)
- USB1 (U6 snRNA biogenesis phosphodiesterase 1)
- IFI6 (interferon alpha inducible protein 6)
- KIF24 (kinesin family member 24)
- TRABD (TraB domain containing)
- CCDC88C (coiled-coil and HOOK domain protein 88C)
- CHST2 (carbohydrate sulfotransferase 2)
- PPDPF (pancreatic progenitor cell differentiation and proliferation factor)
- PAFAH1B2 (platelet activating factor acetylhydrolase 1b catalytic subunit 2)
- RELB (RELB proto-oncogene, NF-kB subunit)
- KIF3B (kinesin family member 3B)
- TROAP (trophinin associated protein)
- DGAT1 (diacylglycerol O-acyltransferase 1)
- EPHX1 (epoxide hydrolase 1)
- TRIM36 (tripartite motif containing 36)
